Organism: Rattus norvegicus
Source: Enrichr library DrugMatrix
Set type: genes differentially expressed in rat or human cells and tissues after a compound
Resource: https://ntp.niehs.nih.gov/drugmatrix/

Up-regulated or higher (295):
RT1-Da, C1qa, Cisd1, Ran, Apoc1, Acadl, Rbp1, Cdc50a, Adhfe1, Apoa5, Prodh2, Tsku, Rps6, Cul3, Eif3h, Clk4, Dek, Nptxr, Serpina10, Ctbs, C18h18orf32, LOC120101643, Bet1, Cltc, Crot,
Adra2b, RGD1565889, Popdc2, Fbxw5, Dapk1, Luc7l2, Maob, LOC690768, Ciao2a, Rcl1, Sar1b, Atp5po, Hexa, Churc1, Lypla1, Aldh3a2, Rpl10, Serpina3m, Zfp354a, Xylb, Fmo5, Pbld1, Ldhal1, Ei24, Eif2s1,
Ephx2, Tmed9, Psmb4, Cox7a2l, Ranbp9, Pgrmc2, Eci3, Hsd17b12, C17h6orf62-ps1, Ugt2b15, Lipc, Rpl23, Cd302, Nnt, Mat2b, Smim7, Mrpl53, Selenow, Pfdn5, Pfdn1, Nedd4l, Rpl6, Rpl29, Cpeb4, Papss2,
Uso1, Ece1, Tbce, Pecr, Tpt1, Inhbe, Hacl1, Tmem135, Sptbn1, Pts, Fem1b, Cs, Ccl6, Os9, Gdi2, Ppp1r3c, Apoe, Fabp1, Mrpl18, Tars1, Phb2, Psmb9, Sec23b, Sdf2l1, Degs1,
Slc22a18, Cept1, Insig2, Dpyd, Baat, Rps19, Mfsd2a, Rbm8a, Ltap1, C1h11orf58, Nlrp6, Mgp, Rps3a, Pkdcc, Psma5, Mrpl15, Uox, C1qc, Lrp1, Cyp4f6, Decr1, Chrac1, Dmac1, Cyp3a18, Hao2,
RGD1561181, Tacr1, Serping1, Acaa1b, Rpl39, Ostf1, Atp5f1a, Ak2, Tmed7, Cpb2, Sult1e1, Nedd4, Msrb1, Rbm39, Ube2l6, LOC100910973, Psmb3, Adprs, G0s2, Copb2, Psmd3, Bola1, Rab5if, Ca3, Aspg,
Avpr1a, Nit2, Tgoln2, Btf3, Ptcd3, Rsrc2, Pdcd6ip, Papolb, Tm9sf2, Mrpl9, Cmpk1, Fam120a, Pah, Cox7b, Gk, Creg1, Polg2, Ilk, Spp2, Ndfip1, Rpl32, Sypl1, Atp5mf, Selenop, Cops9,
Hmga2, Hmgb1, Pnp, Eif5, Rbis, Rps17, Ppa1, Slco2b1, Abcc6, Psmb7, Atp5mc3, Ndufa5, Commd6, Spcs3, Txn1, Tmem14c, Hsd17b6, Smpdl3a, Lactb2, Cyp7a1, Nlgn2, Bckdhb, Use1, Rpl10a, Ctdsp1,
Arap1, Acad8, C5l1, Isca2, Ppp1cb, Timm8a1, Ndufb8, Ca5a, Rnaset2, Plac8, Stat2, Ctsl, Aox1, Fahd2a, Hp, Babam2, Ang, Zfp260, Slc39a8, Sult1a1, Dgat2, Akr1c14, Pnrc2, Trpm7, Nr1i2,
Tmem223, Emc2, Eif4a1, Psme4, Mtss1, Mgat4b, Mtarc2, Nupr1, Kdelr2, Fcna, Serpina3c, Hspa8, Sdhd, Azgp1, Fth1, Pon2, Stard10, F5, Timm10, Rmnd5a, Rpsa, Tmem205, S100a9, Apoa1, Fgf9,
Hnrnpm, Cdh1, Naxd, Cd74, Acadm, Lmbrd1, Eif2s2, Eef1b2, Tbca, Acadvl, Calm2, Psmb10, Cxcl9, Rpl35a, Septin2, Hspe1, Acaa2, Hsd17b10, Cp, Npc2, Psme1, Sephs2, Cmbl, Hadhb, Psma4,
Atp5mc2, Rack1, Ldha, Tmed2, Ppcs, Rtcb, Glod5, Uqcrh, Ehhadh, Nudt7, Kat2b, Sqor, Cdo1, Map2k5, Rida, As3mt, Ftcd, Asgr2, Echdc2, Ahcy

Down-regulated or lower (305):
S100b, Sert1, Acsl1, Acsl4, Akr1d1, Ywhah, Fgb, Serpind1, Gadd45a, Pemt, Ces1c, Nme2, Atp5f1c, Cyp2c6, Ebpl, Gsta2, Pyroxd2, Ivd, Pdia3, Ak3, Fads1, Gstp1, Vtn, Hal, Mrps33,
Slc27a2, Slco1a1, Acp2, Ctsc, Apcs, Plau, Cdc42, Rps10, Haao, Stmn1, Hrg, Canx, Itih3, Laptm4b, Mrfap1, Mgst1, Kmt2b, Hhex, Tram1, Asgr1, Mrps7, Olig1, Pttg1ip, Lypla2, Cyp2c22,
Kynu, Herpud1, Rpl18, Cyp51, Cavin3, Akr1a1, Suclg1, Tst, Adipor2, Banf1, Sod1, Cebpa, Katnbl1, Mat1a, SULT1C1, Osbpl9, Oaf, RGD1564906, Gck, Pdia4, Gbe1, Lamtor2, Lamp2, Havcr1, Rai14,
Pgrmc1, Lrpprc, Dhrs1, Lhpp, Dcxr, Mrps5, Anapc5, Cstb, Nipsnap1, Adtrp, Ephx1, Cpq, Thada, Alas2, Smap2, Mgat3, Polr2i, Plg, Osgin1, Sdf4, Cd14, Trappc1, Zfp36l1, Gstm1, Gys2,
Clec4f, Mrps12, Nr1h4, Slc5a7, Anapc11, Ttc13, Lias, Hibadh, Slc25a30, Prph, Sub1, Cyp2c11, Dab2ip, Pck1, Nipsnap3a, Acss2, Tubb4b, Gtf2b, Nrep, Ubl4a, Smad5, Hnrnpk, Sult2a1, Park7, Cyb5a,
Fbxo9, Crym, Eif4ebp1, Pgcka1, Prpsap2, Gstt3, Slc10a1, Masp2, Fzd5, Cela1, Pth2r, Slc7a9, Cxcl12, Vdac2, Mrpl17, Plpp3, Clu, Csad, Serpina3n, Mif, Ndufv2, Tmbim6, Pum3, Comt, Lhfpl3,
Fetub, Grhpr, Urah, Timm23, Pigr, Fabp7, S100a16, Icam1, Apoa2, Slc6a13, Shmt2, Tat, Mvk, C9, Proc, Slc25a10, Fcgrt, Arf5, Myadm, Gcgr, Bkgd, Rnls, Echs1, Adra1b, Slc25a20,
Tmem248, Adh1c, Gamt, F10, Kdelr1, Upb1, G6pc1, Akap4, Hmgcs1, Wbp2, Perp, Fmo1, Clcn1, C4bpa, CES5, Ndufb10, Lcat, Mtarc1, Slc38a3, Depp1, Cyp3a23-3a1, Glyatl2, Vegfa, Ptgr1, Araf,
Acox2, Lman1, Snw1, Cr1l, Hmgn1, Pon1, Rdh16, Ugdh, Gnmt, Fah, Arg1, Ndufb11, Arf4, Sigmar1, Prdx4, Ndufa3, Cd63, Msmo1, Cdk5, Pabir1, Tcea3, Nsdhl, Stac3, Kcna2, Farsb,
Vps51, Asic3, Dstn, Pgk1, Cxxc5, Gc, Mvd, Gars1, Ethe1, Rnf10, Larp7, Gda, Bsg, Tmem176a, Ceacam1, Ubqln1, Hoga1, Gjb1, Ddc, Acat1, Scn4a, Atp5mc1, Ssr3, Cideb, Prdx1,
Cth, Ibsp, Mbl1, C13h1orf115, Fasn, Rarres2, Rps8, Dio1, Slc2a2, Ppp2r1b, Pdia5, Bri3, Mtpn, C1qbp, Pdk2, Pitpnb, Atp5f1d, Ppm1b, Pmvk, Alad, Abcc2, Asb8, Reln, Enpp2, Tmem147,
Cpn1, Ssr2, Ndufs7, Acly, Hsd17b2, St3gal6, Rrp7a, Alb, Hand1, P4hb, Inmt, Pklr, Hadh, Afg3l2, Txnip, Lage3, Rexo2, A2m, Retsat, Ctsd, RGD1565157, Dusp7, Fads2, Akr7a3, Acta2,
Dpys, Otc, Hpn, Eln, Sars1

Set: Dicumarol-5 mg/kg in Corn Oil-Rat-Liver-0.25d
